# CPC007 HT29 24H-BRD-K58214070-10.0

Organism: Homo sapiens
Source: Enrichr library LINCS L1000 Chem Pert
Set type: genes differentially expressed after treatment with a drug or compound
Resource: https://clue.io/

Up-regulated or higher (42):
- AMT (aminomethyltransferase)
- AMZ2 (archaelysin family metallopeptidase 2)
- AP1M2 (adaptor related protein complex 1 subunit mu 2)
- APBA1 (amyloid beta precursor protein binding family A member 1)
- APOE (apolipoprotein E)
- ARHGAP35 (Rho GTPase activating protein 35)
- ARHGEF15 (Rho guanine nucleotide exchange factor 15)
- ASMTL (acetylserotonin O-methyltransferase like)
- ASRGL1 (asparaginase and isoaspartyl peptidase 1)
- ATP11B (ATPase phospholipid transporting 11B (putative))
- ATP2A3 (ATPase sarcoplasmic/endoplasmic reticulum Ca2+ transporting 3)
- ATXN10 (ataxin 10)
- ATXN2L (ataxin 2 like)
- B3GALT1 (beta-1,3-galactosyltransferase 1)
- BCL7A (BAF chromatin remodeling complex subunit BCL7A)
- C11ORF48
- CANT1 (calcium activated nucleotidase 1)
- CCL19 (C-C motif chemokine ligand 19)
- CDC40 (cell division cycle 40)
- CDHR1 (cadherin related family member 1)
- CDK16 (cyclin dependent kinase 16)
- CDT1 (chromatin licensing and DNA replication factor 1)
- CGGBP1 (CGG triplet repeat binding protein 1)
- CRY2 (cryptochrome circadian regulator 2)
- DTL (denticleless E3 ubiquitin protein ligase adapter)
- ERAP1 (endoplasmic reticulum aminopeptidase 1)
- ERLIN1 (ER lipid raft associated 1)
- GRM1 (glutamate metabotropic receptor 1)
- HLF (HLF transcription factor, PAR bZIP family member)
- HLTF (helicase like transcription factor)
- IL16 (interleukin 16)
- LYRM1 (LYR motif containing 1)
- MBNL2 (muscleblind like splicing regulator 2)
- NOSIP (nitric oxide synthase interacting protein)
- PMM2 (phosphomannomutase 2)
- PTK2B (protein tyrosine kinase 2 beta)
- REX1BD (required for excision 1-B domain containing)
- SMC1A (structural maintenance of chromosomes 1A)
- SPATA6 (spermatogenesis associated 6)
- TBC1D1 (TBC1 domain family member 1)
- UTP25 (UTP25 small subunit processome component)
- VAV3 (vav guanine nucleotide exchange factor 3)

Down-regulated or lower (32):
BBIP1, DPT, ZNF329, WSB2, LAMB4, BFSP1, SLC26A1, ODAD2, NUP133, CEP104, TOR1A, PLCB3, WNT7A, ZNF79, FTSJ1, RREB1, BBS7, ZNHIT6, AIMP2, CCL5, GNAO1, TMT1A, ATP9A, ZNHIT3, AURKA,
ZNF783, PDE4DIP, CNOT4, LEPR, OPRM1, ZNHIT2, EHMT1
